Organism: Homo sapiens
Source: DSigDB
Evidence: expression signature from Connectivity Map microarrays

Up in HL60 cells (2):
LSS, COG5

Up in MCF7 cells (1):
- PHLDA1 (pleckstrin homology like domain family A member 1)

Down in PC3 cells (9):
- HDGFL3 (HDGF like 3)
- RAP2C (RAP2C, member of RAS oncogene family)
- CALR (calreticulin)
- ADD3 (adducin 3)
- HMGA1 (high mobility group AT-hook 1)
- YWHAE (tyrosine 3-monooxygenase/tryptophan 5-monooxygenase activation protein epsilon)
- TLN1 (talin 1)
- ARHGDIA (Rho GDP dissociation inhibitor alpha)
- SRRM1 (serine and arginine repetitive matrix 1)

Up in PC3 cells (14):
HMGCS1, STK16, IL33R, UTP18, NPM3, DDIT4, PGK1, LDLR, CEP350, TWF1, INSIG1, RAB2A, MSMO1, ENO1

Compound: oxetacaine
